Gene list: CRCGN010_HEPG2_24H:C06
Species: Homo sapiens
Database: Harmonizome dataset Carcinogenome Chemical Perturbation Carcinogenicity Signatures
Description: tert-butylhydroquinone 1.25 um perturbation at 24 h in HEPG2 (Carcinogenome)
Set type: small molecule perturbation
Association: gene-small molecule perturbation associations by differential expression of gene following small molecule perturbation
Measurement: gene expression by L1000 assay

Increased expression (48):
- ABCC5 (ATP binding cassette subfamily C member 5)
- LCN2 (lipocalin 2)
- MSRA (methionine sulfoxide reductase A)
- ADGRE5 (adhesion G protein-coupled receptor E5)
- NMU (neuromedin U)
- INPP4B (inositol polyphosphate-4-phosphatase type II B)
- P4HTM (prolyl 4-hydroxylase, transmembrane)
- GPER1 (G protein-coupled estrogen receptor 1)
- GPATCH8 (G-patch domain containing 8)
- PPP1R13B (protein phosphatase 1 regulatory subunit 13B)
- EPHB2 (EPH receptor B2)
- PPARG (peroxisome proliferator activated receptor gamma)
- AGL (amylo-alpha-1,6-glucosidase and 4-alpha-glucanotransferase)
- SLC27A3 (solute carrier family 27 member 3)
- NOSIP (nitric oxide synthase interacting protein)
- NR1H2 (nuclear receptor subfamily 1 group H member 2)
- LYN (LYN proto-oncogene, Src family tyrosine kinase)
- TREM1 (triggering receptor expressed on myeloid cells 1)
- NOL3 (nucleolar protein 3)
- STXBP2 (syntaxin binding protein 2)
- FZD7 (frizzled class receptor 7)
- HLA-DMA (major histocompatibility complex, class II, DM alpha)
- PFKL (phosphofructokinase, liver type)
- ADGRG1 (adhesion G protein-coupled receptor G1)
- ZFP36 (ZFP36 zinc finger CCCH-type)
- CRTAP (cartilage associated protein)
- HBA1 (hemoglobin subunit alpha 1)
- PMM2 (phosphomannomutase 2)
- TIMM22 (translocase of inner mitochondrial membrane 22)
- DDX42 (DEAD-box helicase 42)
- HBB (hemoglobin subunit beta)
- LPAR2 (lysophosphatidic acid receptor 2)
- FABP6 (fatty acid binding protein 6)
- DPYSL3 (dihydropyrimidinase like 3)
- PLBD1 (phospholipase B domain containing 1)
- MEST (mesoderm specific transcript)
- MAST2 (microtubule associated serine/threonine kinase 2)
- CHN1 (chimerin 1)
- DNAJC15 (DnaJ heat shock protein family (Hsp40) member C15)
- GPRASP1 (G protein-coupled receptor associated sorting protein 1)
- FLNC (filamin C)
- SSBP2 (single stranded DNA binding protein 2)
- CKMT2 (creatine kinase, mitochondrial 2)
- MBOAT7 (membrane bound acylglycerophosphatidylinositol O-acyltransferase MBOAT7)
- NECTIN4 (nectin cell adhesion molecule 4)
- DVL3 (dishevelled segment polarity protein 3)
- MYOC (myocilin)
- SUMO4 (small ubiquitin like modifier 4)

Decreased expression (33):
- CASP3 (caspase 3)
- IARS2 (isoleucyl-tRNA synthetase 2, mitochondrial)
- SLC7A5 (solute carrier family 7 member 5)
- TSPAN4 (tetraspanin 4)
- HERPUD1 (homocysteine inducible ER protein with ubiquitin like domain 1)
- TARBP1 (tRNA guanosine 2 -O-methyltransferase TARBP1)
- CDC20 (cell division cycle 20)
- GNAS (GNAS complex locus)
- NRIP1 (nuclear receptor interacting protein 1)
- MRPS2 (mitochondrial ribosomal protein S2)
- COG7 (component of oligomeric golgi complex 7)
- CHMP4B (charged multivesicular body protein 4B)
- UGDH (UDP-glucose 6-dehydrogenase)
- CCNB2 (cyclin B2)
- PUF60 (poly(U) binding splicing factor 60)
- RNF167 (ring finger protein 167)
- ZMIZ1 (zinc finger MIZ-type containing 1)
- PPP2R3C (protein phosphatase 2 regulatory subunit B''gamma)
- RFC2 (replication factor C subunit 2)
- ERBB2 (erb-b2 receptor tyrosine kinase 2)
- IDH1 (isocitrate dehydrogenase (NADP(+)) 1)
- WDR7 (WD repeat domain 7)
- MAP4K4 (mitogen-activated protein kinase kinase kinase kinase 4)
- YTHDF1 (YTH N6-methyladenosine RNA binding protein F1)
- DDX3Y (DEAD-box helicase 3 Y-linked)
- MAPK13 (mitogen-activated protein kinase 13)
- UBE2Q1 (ubiquitin conjugating enzyme E2 Q1)
- AURKB (aurora kinase B)
- PLOD3 (procollagen-lysine,2-oxoglutarate 5-dioxygenase 3)
- DHTKD1 (dehydrogenase E1 and transketolase domain containing 1)
- KIF14 (kinesin family member 14)
- PRPF4 (pre-mRNA splicing tri-snRNP complex factor PRPF4)
- ACOT13 (acyl-CoA thioesterase 13)
